Organism: Homo sapiens
Source: Harmonizome dataset CM4AI KOLF21J CRISPRi Gene Perturbation Atlas
Set type: gene perturbation
Association: gene-gene perturbation associations by differential expression of gene A following perturbation of gene B
Measurement: gene expression by RNA-seq

Increased expression (209):
CD300E, ASB15, GPR55, ROBO4, ALOX15, IGFL2, CD209, MGAM2, OR1A1, FOXA1, HGD, CLEC12A, ZACN, OR2A25, ARHGDIB, ACR, P2RY6, ZMAT1, CFHR5, TMPRSS11F, TMPRSS11A, HRH4, CD6, OSGIN1, NCF4,
TRPV6, TPSD1, BSX, BHLHE40, PTGER4, ACVRL1, S100A5, C1GALT1C1L, RASSF6, GALR2, TRPV3, BIRC3, CSTL1, OR2J3, KCNJ1, LYVE1, SULT1A3, TNFSF13, C19orf67, ADAD2, MYOM2, REN, ZAP70, TEKTL1, AVPR1B,
ADGRG3, SPI1, STMN4, SLC1A2, ABCC11, UXS1, MIOX, DOK2, GATA3, AVPR1A, ERVW-1, LY6S, KIF1C-AS1, ZNG1B, GLYATL1B, H2AC1, TEX46, GARIN6, ELOA2, MPIG6B, ERFE, MS4A5, LRRN4CL, ULBP1, FAM178B,
CATSPER1, OLAH, ZBTB16, IRF4, DMP1, KLHL33, DTHD1, IZUMO4, C10orf67, BHLHA9, UGT2A1, TINAG, LRRC71, LRRC70, ABHD10, PGLYRP2, S100B, FAM186A, OR2L2, APOBEC4, LOC124900192, DYDC1, LAIR1, TRADD, SLC11A1,
IL36R, ALDH3B1, IRGM, CCDC27, ENTPD8, TMEM139, HPX, PRM1, CAMK2B, C18orf63, NXNL1, CDC20B, CSTA, CERKL, GPR12, HCRT, CPSF4L, KLF2, MUC16, BCO1, CCNI2, TRIM7, POU4F1, SERPINB7, MEIS1,
TM4SF19, MEPE, OR2K2, CRTAM, PLCD4, IDI2, PRTN3, TEX11, KLK6, PRPH, C8B, TAPBPL, B4GALNT2, SYNGR4, DLX3, TAGAP, POF1B, GYS2, OR2H1, RTN4RL1, PIK3R6, GALNT15, ZBED6, ITPKA, CYP2C19,
CARD9, LRRC39, ISX, CYP7A1, ITIH2, PITX3, SLC22A7, SPINT4, PASD1, GGN, GPR179, ACKR1, HDLBP, ZMYND10, TCEA3, CPO, ELANE, SERPIND1, APLNR, OR56A4, CD248, NT5DC1, CSNK1D, WRAP53, PGRMC1,
ATP13A5, ZHX2, NBDY, UFSP2, DDB2, GAN, NXPE3, ZNF232, ACVR1, STKLD1, IGIP, ZDHHC21, GLI4, DCTN2, LDHC, ABCG8, SGCZ, EIF1AX, AKAP5, SWT1, FAM120A, NFRKB, ZBTB8B, MPPE1, HMGN1,
PAAF1, PTPN4, PCDH18, SLC27A3, RRM2, LRRC27, CAPS2, AHCY, NUAK2

Decreased expression (95):
- OXTR (oxytocin receptor)
- QRICH2 (glutamine rich 2)
- PLCXD3 (phosphatidylinositol specific phospholipase C X domain containing 3)
- ASAH2 (N-acylsphingosine amidohydrolase 2)
- PCDHA1 (protocadherin alpha 1)
- MED31 (mediator complex subunit 31)
- NPAS2 (neuronal PAS domain protein 2)
- PAQR6 (progestin and adipoQ receptor family member 6)
- KCNH4 (potassium voltage-gated channel subfamily H member 4)
- SH3TC2 (SH3 domain and tetratricopeptide repeats 2)
- LOC122526780 (uncharacterized LOC122526780)
- ATOH7 (atonal bHLH transcription factor 7)
- DKK2 (dickkopf Wnt signaling pathway inhibitor 2)
- OVCH2 (ovochymase 2)
- ETV7 (ETS variant transcription factor 7)
- SFTPD (surfactant protein D)
- RFPL2 (ret finger protein like 2)
- EBI3 (Epstein-Barr virus induced 3)
- PGBDF (plakoglobin binding and degradation factor)
- HES7 (hes family bHLH transcription factor 7)
- ATG9B (autophagy related 9B)
- CRB1 (crumbs cell polarity complex component 1)
- IER5L (immediate early response 5 like)
- LRRC73 (leucine rich repeat containing 73)
- TSPAN16 (tetraspanin 16)
- MAP1A (microtubule associated protein 1A)
- CFAP45 (cilia and flagella associated protein 45)
- EGR2 (early growth response 2)
- BLTP3A (bridge-like lipid transfer protein family member 3A)
- COL9A2 (collagen type IX alpha 2 chain)
- NTN5 (netrin 5)
- GOLGA6B (golgin A6 family member B)
- CTXND1 (cortexin domain containing 1)
- CITED1 (Cbp/p300 interacting transactivator with ED-rich tail 1)
- RSAD2 (radical S-adenosyl methionine domain containing 2)
- COL24A1 (collagen type XXIV alpha 1 chain)
- P2RX1 (purinergic receptor P2X 1)
- ZNF846 (zinc finger protein 846)
- SPATA2L (spermatogenesis associated 2 like)
- PDGFRA (platelet derived growth factor receptor alpha)
- PFKM (phosphofructokinase, muscle)
- SBDS (SBDS ribosome maturation factor)
- INHBA (inhibin subunit beta A)
- DEUP1 (deuterosome assembly protein 1)
- CFAP418 (cilia and flagella associated protein 418)
- PTDSS1 (phosphatidylserine synthase 1)
- IFT38 (intraflagellar transport 38)
- COLEC12 (collectin subfamily member 12)
- OR14A16 (olfactory receptor family 14 subfamily A member 16)
- IL7 (interleukin 7)
- EVA1A (eva-1 homolog A, regulator of programmed cell death)
- CREM (cAMP responsive element modulator)
- GALNT1 (polypeptide N-acetylgalactosaminyltransferase 1)
- ZNF410 (zinc finger protein 410)
- GPR171 (G protein-coupled receptor 171)
- NPSR1 (neuropeptide S receptor 1)
- GLIS1 (GLIS family zinc finger 1)
- CGAS (cyclic GMP-AMP synthase)
- ASB6 (ankyrin repeat and SOCS box containing 6)
- JOSD2 (Josephin domain containing 2)
- BBS5 (Bardet-Biedl syndrome 5)
- CYP2J2 (cytochrome P450 family 2 subfamily J member 2)
- CD36 (CD36 molecule (CD36 blood group))
- DPH1 (diphthamide biosynthesis 1)
- FABP12 (fatty acid binding protein 12)
- TKT (transketolase)
- ZFP82 (ZFP82 zinc finger protein)
- FAM193B (family with sequence similarity 193 member B)
- SMIM3 (small integral membrane protein 3)
- MSH4 (mutS homolog 4)
- SPATC1L (spermatogenesis and centriole associated 1 like)
- GPATCH1 (G-patch domain containing 1)
- INTS8 (integrator complex subunit 8)
- ACSS2 (acyl-CoA synthetase short chain family member 2)
- CMKLR1 (chemerin chemokine-like receptor 1)
- MFF (mitochondrial fission factor)
- RASSF3 (Ras association domain family member 3)
- CPT1A (carnitine palmitoyltransferase 1A)
- KCNC1 (potassium voltage-gated channel subfamily C member 1)
- PCDHA10 (protocadherin alpha 10)
- PEAK1 (pseudopodium enriched atypical kinase 1)
- STEAP1 (STEAP family member 1)
- PTPRZ1 (protein tyrosine phosphatase receptor type Z1)
- SERINC2 (serine incorporator 2)
- NID2 (nidogen 2)
- RCN1 (reticulocalbin 1)
- SPECC1 (sperm antigen with calponin homology and coiled-coil domains 1)
- SYS1 (SYS1 golgi trafficking protein)
- SSPN (sarcospan)
- NPL (N-acetylneuraminate pyruvate lyase)
- SPINK5 (serine peptidase inhibitor Kazal type 5)
- TVP23C (trans-golgi network vesicle protein 23 homolog C)
- MIA3 (MIA SH3 domain ER export factor 3)
- CKAP2L (cytoskeleton associated protein 2L)
- ARHGAP11B (Rho GTPase activating protein 11B)

Gene list: SYPL1
synaptophysin-like 1.  (NCBI Entrez Gene Database, 6856)
